Gene set: prochlorperazine-1215
Species: Homo sapiens
Database: Enrichr library Old CMAP
Set type: genes differentially expressed after treatment with a drug or compound
Resource: http://www.broadinstitute.org/cmap/

Up-regulated or higher (100):
- DNAJC3 (DnaJ heat shock protein family (Hsp40) member C3)
- CCNJ (cyclin J)
- PIM2 (Pim-2 proto-oncogene, serine/threonine kinase)
- HSPA6 (heat shock protein family A (Hsp70) member 6)
- KCNJ15 (potassium inwardly rectifying channel subfamily J member 15)
- HMGCS1 (3-hydroxy-3-methylglutaryl-CoA synthase 1)
- C1orf54 (chromosome 1 open reading frame 54)
- HLA-DPA1 (major histocompatibility complex, class II, DP alpha 1)
- CCNG2 (cyclin G2)
- PTGS2 (prostaglandin-endoperoxide synthase 2)
- ZFP30 (ZFP30 zinc finger protein)
- TRIM29 (tripartite motif containing 29)
- CTNS (cystinosin, lysosomal cystine transporter)
- DDX6 (DEAD-box helicase 6)
- JUNB (JunB proto-oncogene, AP-1 transcription factor subunit)
- FABP3 (fatty acid binding protein 3)
- SCD (stearoyl-CoA desaturase)
- STBD1 (starch binding domain 1)
- TLR2 (toll like receptor 2)
- MTNAP1 (mitochondrial nucleoid associated protein 1)
- DDIT4 (DNA damage inducible transcript 4)
- SMAD3 (SMAD family member 3)
- DUSP5 (dual specificity phosphatase 5)
- TRIB3 (tribbles pseudokinase 3)
- HDAC9 (histone deacetylase 9)
- TLE2 (TLE family member 2, transcriptional corepressor)
- GK (glycerol kinase)
- MRNIP (MRN complex interacting protein)
- KRIT1 (KRIT1 ankyrin repeat containing)
- SAT1 (spermidine/spermine N1-acetyltransferase 1)
- TMT1A (thiol methyltransferase 1A)
- BBC3 (BCL2 binding component 3)
- SPINK1 (serine peptidase inhibitor Kazal type 1)
- NUPR1 (nuclear protein 1, transcriptional regulator)
- RETREG1 (reticulophagy regulator 1)
- DDIT3 (DNA damage inducible transcript 3)
- EPHA4 (EPH receptor A4)
- ING4 (inhibitor of growth family member 4)
- POFUT2 (protein O-fucosyltransferase 2)
- THBD (thrombomodulin)
- DUSP1 (dual specificity phosphatase 1)
- MMP14 (matrix metallopeptidase 14)
- KMT5A (lysine methyltransferase 5A)
- WFDC2 (WAP four-disulfide core domain 2)
- COL9A3 (collagen type IX alpha 3 chain)
- CLDN1 (claudin 1)
- RGS4 (regulator of G protein signaling 4)
- IL24 (interleukin 24)
- PTAFR (platelet activating factor receptor)
- IGF1R (insulin like growth factor 1 receptor)
- DNAJB12 (DnaJ heat shock protein family (Hsp40) member B12)
- PBXIP1 (PBX homeobox interacting protein 1)
- ESRRA (estrogen related receptor alpha)
- MICAL2 (microtubule associated monooxygenase, calponin and LIM domain containing 2)
- HSPA5 (heat shock protein family A (Hsp70) member 5)
- STX16 (syntaxin 16)
- STK4 (serine/threonine kinase 4)
- CACNA2D2 (calcium voltage-gated channel auxiliary subunit alpha2delta 2)
- NPC1 (NPC intracellular cholesterol transporter 1)
- CA5B (carbonic anhydrase 5B)
- WIPI1 (WD repeat domain, phosphoinositide interacting 1)
- KLHL24 (kelch like family member 24)
- NR4A2 (nuclear receptor subfamily 4 group A member 2)
- HMOX1 (heme oxygenase 1)
- HERPUD1 (homocysteine inducible ER protein with ubiquitin like domain 1)
- DNAJB9 (DnaJ heat shock protein family (Hsp40) member B9)
- PTN (pleiotrophin)
- PTPN21 (protein tyrosine phosphatase non-receptor type 21)
- SLC7A11 (solute carrier family 7 member 11)
- FKBP10 (FKBP prolyl isomerase 10)
- ATP9B (ATPase phospholipid transporting 9B)
- NFATC3 (nuclear factor of activated T cells 3)
- GSTCD (glutathione S-transferase C-terminal domain containing)
- SPTB (spectrin beta, erythrocytic)
- INSIG1 (insulin induced gene 1)
- IL1A (interleukin 1 alpha)
- MYL10 (myosin light chain 10)
- CXCL2 (C-X-C motif chemokine ligand 2)
- PIK3IP1 (phosphoinositide-3-kinase interacting protein 1)
- RHEB (Ras homolog, mTORC1 binding)
- RNF19B (ring finger protein 19B)
- CXCL8 (C-X-C motif chemokine ligand 8)
- SQSTM1 (sequestosome 1)
- NCR2 (natural cytotoxicity triggering receptor 2)
- F11R (F11 receptor)
- CXCL3 (C-X-C motif chemokine ligand 3)
- CACTIN (cactin, spliceosome C complex subunit)
- NCAPH2 (non-SMC condensin II complex subunit H2)
- GABARAPL1 (GABA type A receptor associated protein like 1)
- PIP5K1A (phosphatidylinositol-4-phosphate 5-kinase type 1 alpha)
- CXCL5 (C-X-C motif chemokine ligand 5)
- AKAP7 (A-kinase anchoring protein 7)
- CD55 (CD55 molecule (Cromer blood group))
- CCNA1 (cyclin A1)
- CPNE7 (copine 7)
- IL6 (interleukin 6)
- SAP30L-AS1 (SAP30L and GALNT10 antisense RNA 1)
- RGS14 (regulator of G protein signaling 14)
- CDKN1A (cyclin dependent kinase inhibitor 1A)
- FGFBP1 (fibroblast growth factor binding protein 1)

Down-regulated or lower (100):
ABTB2, AFAP1, ANOS1, ARHGEF16, ARSJ, ATAD3A, BCAS3, BCHE, BCL9, CABYR, CDC7, CHKB, CHST10, CHST12, CLASP1, CNIH3, CTSO, DBF4, DDX31, DENND1B, DENND4B, DPH2, E2F8, EEF2KMT, EPN3,
FAM216A, FBXL4, FBXL7, FJX1, FOXA1, GNB1L, GPALPP1, GTF3C5, GUCY1A1, H2AC13, HDHD3, IFT46, IFT56, IL11RA, IL17RA, KCNMB3, KRT86, LRP5L, MAGEH1, MAST3, METTL2B, MOGS, MPI, MPP3, MTCL1,
MUM1, NDE1, NEIL3, NLRX1, NOL12, NPR3, NT5DC3, P2RY6, PACSIN3, PCYT2, PELP1, PGGT1B, PIK3C2B, PLEKHO2, POLR1G, PPP6R3, PPRC1, PRMT7, PRR15L, PSKH1, PTGFR, PUS1, RPAP2, SF3A3, SGTA,
SHROOM2, SKA1, SLC25A10, SLC25A22, SLC25A23, SLC38A12, SLC41A3, SNPH, SPAG4, SPEG, SUPT5H, SUZ12P1, TEDC2, TIPIN, TMEM127, TROAP, TSPAN15, UPF1, USP18, VPS33A, WDR43, XPNPEP3, ZNF32, ZNF35, ZNF787
